hydralazine-2349
Homo sapiens, Harmonizome dataset CMAP Signatures of Differentially Expressed Genes for Small Molecules

Set type: small molecule perturbation
Association: gene-small molecule associations by differential expression of gene following small molecule perturbation
Measurement: gene expression by microarray

Increased expression (97):
ZBTB22 CD59 ALDH4A1 GEMIN4 GJB1 SGSM2 GAL HIVEP2 CDK13 NLE1 SLC9D1 USB1 OAS2 STC2 DNAJA4 SMG7 PRMT2 ZNF500 RALGDS KMT2A MTCP1 ZNF783 JPT2 E2F4 GID4
IGHG1 RASSF1 PTH2R CPS1 SOCS2 ARPP19 DPY19L1 FAM3A LTB IFNAR1 PSD3 ABCC1 STBD1 KDM5A CCPG1 PRKAG2 DTNA GNS ARRB1 SIDT2 RPAP1 DCAF15 KIAA0753 MXD3 PSG4
ELK1 CRK NF1 DYNC2I1 VAMP1 TNFAIP2 ZNF287 PLCD1 BMP7 GPR153 BMP8B CHPF KDM4C H2BC15 PLIN2 TPMT HBB PLSCR3 NOTCH2 SUV39H2 DSTYK ICAM2 ALDH3A2 RGS12 TP53I11
CNKSR2 H1-6 URB1 NUAK1 TMEM53 PRLH CDK16 CAMK2G ERAP2 ARAP1 DNAL4 PDE4DIP ZFX PIAS3 RUFY3 LINC00597 COQ7 NCALD RUSF1 COPE MRNIP CDC42EP4

Decreased expression (98):
- ABCA5 (ATP binding cassette subfamily A member 5)
- ACAD10 (acyl-CoA dehydrogenase family member 10)
- ADAP2 (ArfGAP with dual PH domains 2)
- AGO4 (argonaute RISC component 4)
- ALDOC (aldolase, fructose-bisphosphate C)
- APH1B (aph-1B gamma-secretase subunit)
- ATG9A (autophagy related 9A)
- AVPI1 (arginine vasopressin induced 1)
- BAG4 (BAG cochaperone 4)
- BAHCC1 (BAH domain and coiled-coil containing 1)
- BTF3P12 (basic transcription factor 3 pseudogene 12)
- CARD9 (caspase recruitment domain family member 9)
- CDA (cytidine deaminase)
- CDC23 (cell division cycle 23)
- CENPB (centromere protein B)
- CEP85 (centrosomal protein 85)
- CIAO3 (cytosolic iron-sulfur assembly component 3)
- CIC (capicua transcriptional repressor)
- CIRSR (corepressor of RBPJ and splicing regulator)
- CYSLTR1 (cysteinyl leukotriene receptor 1)
- ECSIT (ECSIT signaling integrator)
- EDAR (ectodysplasin A receptor)
- EEF1AKMT3 (EEF1A lysine methyltransferase 3)
- ELAC1 (elaC ribonuclease Z 1)
- EXD2 (exonuclease 3'-5' domain containing 2)
- F3 (coagulation factor III, tissue factor)
- FJX1 (four-jointed box kinase 1)
- FLJ21369
- GMPPA (GDP-mannose pyrophosphorylase A)
- GNA13 (G protein subunit alpha 13)
- GPATCH2 (G-patch domain containing 2)
- GPR183 (G protein-coupled receptor 183)
- IRF7 (interferon regulatory factor 7)
- ITGA2 (integrin subunit alpha 2)
- KCNMB3 (potassium calcium-activated channel subfamily M regulatory beta subunit 3)
- KIF18A (kinesin family member 18A)
- LOC729164
- MAP3K2 (mitogen-activated protein kinase kinase kinase 2)
- MAP3K20 (mitogen-activated protein kinase kinase kinase 20)
- MAP4K3 (mitogen-activated protein kinase kinase kinase kinase 3)
- MAP6D1 (MAP6 domain containing 1)
- MCUB (mitochondrial calcium uniporter dominant negative subunit beta)
- MPZ (myelin protein zero)
- MTMR11 (myotubularin related protein 11)
- MYL5 (myosin light chain 5)
- NFAT5 (nuclear factor of activated T cells 5)
- NLRX1 (NLR family member X1)
- NPFFR1 (neuropeptide FF receptor 1)
- NRGN (neurogranin)
- NTSR1 (neurotensin receptor 1)
- OSGEPL1 (O-sialoglycoprotein endopeptidase like 1)
- PBX3 (PBX homeobox 3)
- PCYOX1 (prenylcysteine oxidase 1)
- PDK1 (pyruvate dehydrogenase kinase 1)
- PDP1 (pyruvate dehydrogenase phosphatase catalytic subunit 1)
- PKD1L1-AS1 (PKD1L1 antisense RNA 1)
- POLH (DNA polymerase eta)
- PRAF2 (PRA1 domain family member 2)
- PRKAB2 (protein kinase AMP-activated non-catalytic subunit beta 2)
- PTPN4 (protein tyrosine phosphatase non-receptor type 4)
- PWAR5 (Prader Willi/Angelman region RNA 5)
- RAB8B (RAB8B, member RAS oncogene family)
- RBBP5 (RB binding protein 5, histone lysine methyltransferase complex subunit)
- RBM47 (RNA binding motif protein 47)
- RNF121 (ring finger protein 121)
- RPA4 (replication protein A4)
- SETD1A (SET domain containing 1A, histone lysine methyltransferase)
- SKI (SKI proto-oncogene)
- SLC12A2 (solute carrier family 12 member 2)
- SMR3A (submaxillary gland androgen regulated protein 3A)
- SNRPN (small nuclear ribonucleoprotein polypeptide N)
- SPATA2L (spermatogenesis associated 2 like)
- ST3GAL5 (ST3 beta-galactoside alpha-2,3-sialyltransferase 5)
- STAG3 (STAG3 cohesin complex component)
- SUN2 (Sad1 and UNC84 domain containing 2)
- TBXAS1 (thromboxane A synthase 1)
- TEDC2 (tubulin epsilon and delta complex 2)
- TIGD6 (tigger transposable element derived 6)
- TM7SF2 (transmembrane 7 superfamily member 2)
- TMC7 (transmembrane channel like 7)
- TMEM185B (transmembrane protein 185B)
- TMEM212 (transmembrane protein 212)
- TMEM254 (transmembrane protein 254)
- TMOD3 (tropomodulin 3)
- TRAF6 (TNF receptor associated factor 6)
- TRIM22 (tripartite motif containing 22)
- TUBGCP5 (tubulin gamma complex component 5)
- URGCP (upregulator of cell proliferation)
- USP5 (ubiquitin specific peptidase 5)
- WDR62 (WD repeat domain 62)
- ZBTB48 (zinc finger and BTB domain containing 48)
- ZMYM3 (zinc finger MYM-type containing 3)
- ZNF16 (zinc finger protein 16)
- ZNF280D (zinc finger protein 280D)
- ZNF669 (zinc finger protein 669)
- ZNF701 (zinc finger protein 701)
- ZSCAN16 (zinc finger and SCAN domain containing 16)
- ZSCAN31 (zinc finger and SCAN domain containing 31)
